Organism: Homo sapiens
Source: Harmonizome dataset LINCS L1000 CMAP Signatures of Differentially Expressed Genes for Small Molecules
Set type: small molecule perturbation
Association: gene-small molecule associations by differential expression of gene following small molecule perturbation
Measurement: gene expression by L1000 assay

Increased expression (53):
- VEGFA (vascular endothelial growth factor A)
- HILPDA (hypoxia inducible lipid droplet associated)
- CBS (cystathionine beta-synthase)
- DKK3 (dickkopf Wnt signaling pathway inhibitor 3)
- CD36 (CD36 molecule (CD36 blood group))
- DEPP1 (DEPP autophagy regulator 1)
- PFKFB3 (6-phosphofructo-2-kinase/fructose-2,6-biphosphatase 3)
- EGFR (epidermal growth factor receptor)
- CHAC1 (ChaC glutathione specific gamma-glutamylcyclotransferase 1)
- DDIT4 (DNA damage inducible transcript 4)
- LAMA3 (laminin subunit alpha 3)
- S100P (S100 calcium binding protein P)
- AREG (amphiregulin)
- THBS1 (thrombospondin 1)
- FABP4 (fatty acid binding protein 4)
- SCGB2A1 (secretoglobin family 2A member 1)
- FGFR2 (fibroblast growth factor receptor 2)
- MUC16 (mucin 16, cell surface associated)
- ADM (adrenomedullin)
- SERPINB2 (serpin family B member 2)
- IGFBP3 (insulin like growth factor binding protein 3)
- RGCC (regulator of cell cycle)
- CD24 (CD24 molecule)
- GREM1 (gremlin 1, DAN family BMP antagonist)
- SFTPA2 (surfactant protein A2)
- PLIN2 (perilipin 2)
- MFAP5 (microfibril associated protein 5)
- INHBA (inhibin subunit beta A)
- GRAMD2B (GRAM domain containing 2B)
- JAG1 (jagged canonical Notch ligand 1)
- KLF9 (KLF transcription factor 9)
- TPBG (trophoblast glycoprotein)
- PCK1 (phosphoenolpyruvate carboxykinase 1)
- PRSS23 (serine protease 23)
- PTHLH (parathyroid hormone like hormone)
- CEACAM6 (CEA cell adhesion molecule 6)
- CALD1 (caldesmon 1)
- ACKR3 (atypical chemokine receptor 3)
- HSPA2 (heat shock protein family A (Hsp70) member 2)
- BPHL (biphenyl hydrolase like)
- DDR1 (discoidin domain receptor tyrosine kinase 1)
- IL1B (interleukin 1 beta)
- ALDOC (aldolase, fructose-bisphosphate C)
- LPL (lipoprotein lipase)
- EPAS1 (endothelial PAS domain protein 1)
- PTGS2 (prostaglandin-endoperoxide synthase 2)
- TIMP3 (TIMP metallopeptidase inhibitor 3)
- TUBA1A (tubulin alpha 1a)
- 1060P11.3
- ZFP36L1 (ZFP36 like 1 zinc finger CCCH-type)
- CERK (ceramide kinase)
- ABAT (4-aminobutyrate aminotransferase)
- FST (follistatin)

Decreased expression (30):
- PRC1 (protein regulator of cytokinesis 1)
- XK (X-linked Kx blood group antigen, Kell and VPS13A binding protein)
- DHRS2 (dehydrogenase/reductase 2)
- UBE2S (ubiquitin conjugating enzyme E2 S)
- KIF14 (kinesin family member 14)
- KIF20A (kinesin family member 20A)
- TBC1D4 (TBC1 domain family member 4)
- EPB41L2 (erythrocyte membrane protein band 4.1 like 2)
- GNA11 (G protein subunit alpha 11)
- GZMA (granzyme A)
- RARRES1 (retinoic acid receptor responder 1)
- PBK (PDZ binding kinase)
- CXCL13 (C-X-C motif chemokine ligand 13)
- GATA2 (GATA binding protein 2)
- HOXA10 (homeobox A10)
- NUP210 (nucleoporin 210)
- H2BC12 (H2B clustered histone 12)
- H2BC12L (H2B clustered histone 12 like)
- HOXC6 (homeobox C6)
- PPP2R3C (protein phosphatase 2 regulatory subunit B''gamma)
- IL2RG (interleukin 2 receptor subunit gamma)
- ODC1 (ornithine decarboxylase 1)
- ITM2A (integral membrane protein 2A)
- RFC2 (replication factor C subunit 2)
- LYZ (lysozyme)
- NID2 (nidogen 2)
- SOD2 (superoxide dismutase 2)
- RAD23B (RAD23 nucleotide excision repair protein B)
- RFC5 (replication factor C subunit 5)
- HLA-DQA1 (major histocompatibility complex, class II, DQ alpha 1)

Set: BRD-K83194053_4-(2-(6-chloroquinazolin-4-ylamino)ethyl)phenol CU-00000000029-2_PC3_24.0_h_10.0_um
